LJP006 PC3 24H-GSK-2126458-10
Homo sapiens, Enrichr library LINCS L1000 Chem Pert

Set type: genes differentially expressed after treatment with a drug or compound
Resource: https://clue.io/

Up-regulated or higher (141):
ABCC3, ABHD6, ACVR1, ADAM28, AOC1, ATF3, ATF4, ATP6V1D, ATP9A, BAMBI, BCL2L13, BGN, CBLB, CD55, CD9, CDKN1A, CDKN1B, CDKN1C, CDKN2A, CEACAM6, CNPPD1, COL11A1, COL9A3, CST1, CTSA,
CYP1A1, CYTH1, DDR1, DEPP1, DOCK9, DSG2, DSP, DUSP1, DUSP10, ERBB3, FOSL2, FOXO1, FOXO4, GABARAPL1, GATA6, GLS, GNLY, GOLGA8A, GSN, H1-0, H2AC6, HBP1, HECA, HMOX1, HSD17B11,
HSPG2, IDS, IFI27, IFITM1, IGF2R, IGFBP3, IL2RG, IL32, INPP4B, IRF9, ITGAV, ITPR3, JUND, KLF6, KLHL21, KLHL24, KYNU, LCN2, MAFF, MARCHF6, MCOLN1, MMP9, MVP, MXI1, N4BP1,
N4BP2L2, NEAT1, NFKBIA, NOS3, NPC1, NR3C1, NR4A3, NUPR1, OPTN, PALLD, PBXIP1, PDZK1IP1, PGGHG, PICALM, PIK3IP1, PIM1, PMEPA1, PSEN1, QPCT, RALA, RASGRP1, RB1CC1, REG1A, RELB, RIOK3,
RNASE1, RNF19B, RRAGC, S100P, SAT1, SC5D, SECISBP2L, SELENOP, SERINC1, SERPINB1, SFRP4, SLC16A6, SLC2A3, SLC7A7, SMAD7, SNCA, SOX4, SPON2, SQSTM1, SSBP2, ST3GAL1, ST6GALNAC2, STAB1, STX1A, SULT1C2,
TIPARP, TMC5, TMEM87A, TNIP1, TNS1, TPM2, TPP1, TRBC1, TREM1, TSC22D3, UCP2, VEGFA, VNN1, WNK1, XIST, YIPF3

Down-regulated or lower (186):
ABCE1 ADISSP AK4 ALDOC ASF1B ASPM ATAD2 ATP5MC1 AURKA BIRC5 BUB1 C1QBP CAV1 CCNA2 CCNE2 CD24 CDC20 CDC25A CDC6 CDC7 CDK1 CDKN3 CENPA CENPN CENPU
CEP15 CEP55 CETN3 CHEK2 CKS1B CKS2 CSE1L CSTA CTNNAL1 CYB5A DBF4 DDX3Y DEPDC1 DKC1 DKK1 DLGAP5 DSCC1 DTL DUT ECT2 EIF5A EPB41L2 FABP5 FAM216A FANCI
FBL FBXO5 FEN1 FOSL1 FOXM1 GGCT GINS1 GINS2 GJA1 H2AX H4C3 HADH HAT1 HMGB2 HMMR HNRNPD HNRNPM HPRT1 HSPA14 HSPD1 IL13RA2 ITGB3BP JCHAIN KIF11 KIF14
KIF15 KIF18B KIF20A KPNA2 KRT5 LMNB1 LMNB2 LOXL1 LSM4 MAD2L1 MCAM MCM10 MCM2 MCM3 MCM4 MCM6 MELK MKI67 MRPS12 MSH2 MYBL1 MYBL2 MYCBP NCAPD3 NCAPG
NCAPH NDC80 NEIL3 NEK2 NME1 NUDT1 NUP37 ODC1 OIP5 PA2G4 PAICS PARP1 PBK PCCB PCLAF PCNA PGK1 PHGDH PKIA PLK1 POLE2 POLR3K PPAT PPIH PPP1R3C
PRC1 PRIM1 PRKCB PRMT1 PRPS1 PSAT1 PSMG1 PSRC1 PTTG1 QDPR RACGAP1 RAD51AP1 RAD51C RFC3 RIOX2 RNASEH2A RPA3 RRM2 RRS1 SACS SERPINE2 SESN1 SHCBP1 SIVA1 SKP2
SMC2 SMC4 SNRPB SNRPD1 SNRPG SORD SPARC SPC25 SPDL1 SRM SRSF7 STMN1 SUB1 SUV39H1 SYNCRIP TACC3 TFDP1 TK1 TMEM47 TMEM97 TMPO TMSB15A TNC TOP2A TPX2
TRIP13 TSEN2 TUBG1 TYMS UBE2C UBE2S UBR7 UNG VRK1 YKT6 ZWINT
